GATA4 OE MOUSE GSE66016 CREEDSID GENE 2657 UP
Mus musculus (genes given as human orthologs), ChEA3 benchmark signatures

Content: genes that go up after a single transcription factor is knocked out, knocked down or overexpressed (GEO study)

Genes (273):
ABHD17A, ACLY, ACTR1A, ADNP, AHCYL1, AKR1A1, ALDH2, ANXA1, ANXA2, ANXA3, APEH, APRT, ARL1, ARMCX2, ARPC3, ASS1, ATP1A1, ATP1B3, ATP5F1C, ATP5MF, ATP5MG, ATP6AP1, ATP6V0E1, ATXN2, BAG3,
BRD3, BTG1, C1QBP, CALM3, CAPNS1, CAPRIN1, CARHSP1, CAVIN2, CBFB, CCAR1, CCNB1, CCT4, CCT6A, CD9, CETN3, CITED2, CNIH4, COL8A1, COX6C, COXFA4, CSTB, CXCL1, DCTN2, DEGS1, DYNC1I2,
DYNLL1, DYNLT2B, DYNLT3, EEF1A1, EIF2A, EIF3L, EIF4A1, EIF4H, EIF5A, ELOVL5, EMP1, ENO1, ERH, ERRFI1, EVI2A, EXT1, F2R, FAM120A, FAM162A, FBLIM1, FHL1, FKBP9, FSCN1, FTH1, G3BP2,
GABARAP, GAL, GALK1, GCLM, GJA1, GJA5, GNG10, GOT2, GPC1, GPX1, GPX8, GSTM2, GSTP1, H19, H3-3A, HACD3, HES6, HMGN1, HMGN2, HMGN3, HNRNPAB, HNRNPC, HNRNPL, HPRT1, HSPA8,
HSPD1, HSPE1, ID1, ID3, IDH1, IER3, IGF2, IGFBP2, IMPDH2, IRX3, KLHDC2, LBH, LDHA, LMNA, LXN, LYPLA2, MAPRE1, MARCKS, MATR3, MED30, MFGE8, MGARP, MGP, MIEN1, MIF,
MMD, MRPL12, MRPS33, MRPS6, MSANTD4, MT-CO2, MT-ND4, MYL6, MYOD1, NDN, NDUFB8, NDUFV3, NFE2L1, NFKBIZ, NPM1, NPM3, NPTN, NREP, NRN1, NSA2, OAT, ODC1, OLFML2B, P4HB, PABPN1,
PARK7, PDHA1, PDIA3, PDPN, PFKL, PFN2, PGK1, PGM2, PHLDA1, PIGX, PIP4P2, PKM, PLEKHA2, PLS3, PNO1, POMP, PPIA, PPID, PPME1, PRDX1, PRDX2, PRDX4, PRMT1, PRR13, PSMA2,
PSMA4, PSMA5, PSMB1, PSMB2, PSMB4, PSMB6, PSMD1, PURB, PYGO2, RAB2A, RAP1B, RASA1, RASL11B, RETREG1, RGS4, RNF44, RPA3, RPL19, RPL27, RPL28, RPL41, RPL9, RPLP2, RPS11, RPS15,
RPS19, RPS2, RPS24, RPS25, RPS26, RPS27L, RPS29, RPS3, RPS4X, RPS6, S100A11, SAA3P, SAV1, SCT, SDC2, SEC13, SEC61G, SEPTIN11, SERBP1, SERINC1, SF3B2, SGK1, SH3BGRL, SH3BGRL3, SIX1,
SKAP2, SLC25A5, SLC6A6, SMIM15, SNRPD1, SNRPD2, SNRPD3, SNRPF, SNX18, SOX9, SPP1, SRSF1, SRSF5, SRSF9, SSPN, STMN2, SUMO1, SUMO2, TBCA, TCEAL8, TEAD2, THYN1, TIMP2, TMEM176B, TMEM208,
TMEM242, TMEM50A, TMEM64, TMSB10, TMSB4X, TMX4, TPI1, TPM1, TPM4, TRA2A, TRIM72, TUBA1B, TUBB2B, TUBB4B, UBL5, UGCG, UQCR11, VDAC1, WDR1, WSB1, YBX1, YWHAZ, ZYX
